Gene list: GSE149010_0_v_6_dars2_mouse
Species: Mus musculus (genes given as human orthologs)
Database: Harmonizome dataset RummaGEO Gene Perturbation Signatures
Description: k002000128 wt 1 heart ear tag abk sex ckmm cre wt/wt dars2 fl/wt age week vs k002000234 chop ko heart ear tag apj sex ko/ko ckmm cre wt/wt dars2 age 2 weeks (RummaGEO, )
Study: GSE149010
Link: https://rummageo.com/term-search?q=GSE149010
Set type: gene perturbation
Association: gene-gene perturbation associations by differential expression of genes across RNA-seq samples from NCBI GEO
Measurement: gene expression by RNA-seq

Increased expression (295):
STMN1, KIF11, KIRREL1, MYBL2, PDK3, TGIF2, RAD51AP1, ARMCX2, MARCKSL1, PSIP1, ADAMTS4, NDC80, DCLK2, PRIM1, CCNA2, EZR, PARVA, ARHGAP1, CORO1B, NEIL3, SAMD14, MNS1, FMNL3, CNRIP1, FAAP20,
LTBP3, MTFR2, CNOT6, NREP, ESPL1, EFNB3, TRO, DDR1, PPIB, GRIK5, ILF3, SENP1, CTTN, TK1, MPG, KIT, MMP23B, LHFPL2, PPIA, RRM1, SPAG5, MAGED1, ESS2, TMSB10, XRCC3,
TRAPPC1, SUV39H1, PTK7, EVL, ARMCX4, KNTC1, MAGED2, NUP93, TRAF7, POSTN, RNASEL, SH3TC2, SEPTIN11, SLC22A17, SLC38A4, OTOS, CTC1, CLIC1, DCHS1, CPLX2, IGSF10, CDKN2C, H1-10, EDA, GTF3C1,
SELENON, ARMCX6, PHKA2, SPON2, ZFPM1, CENPN, POLE, DDAH2, RTEL1, ECSCR, MTCH1, COL5A1, PIGQ, FN1, KIF22, ACAN, COL5A2, TSPAN6, SZT2, CCND2, FARP1, HNRNPA0, CTNNBL1, EZH2, FANCI,
CDK2, PSAT1, TACC3, CRTAP, DCAF15, KNSTRN, ATL1, CNTROB, AKR1A1, ZNF202, RTN4, PIDD1, ANKRD13A, CKS1B, ARL4C, GALK1, SEMA5A, CENPT, GGA2, H1-0, FOXM1, OSBPL5, RAD18, COX8A, EMILIN2,
STIL, CAV1, TMPO, RPS4X, PRC1, BEX3, TSSC4, POLA2, EFS, MFAP2, RIMKLA, PLK1, P3H1, TCF3, DSCC1, H2AZ1, XPNPEP1, LTA4H, IGF2, MPZL1, RCN1, RHOG, DGCR8, MMP15, AURKA,
SPATS2L, FGD1, PPIC, ZNF414, SDC1, MEGF6, CDCA8, EEF1A1, SH3PXD2B, ITM2A, CD276, CARHSP1, NEK6, RANBP3, SORCS3, PABPN1, RBM45, FSCN1, ASPSCR1, ARHGAP19, CTPS2, DACT1, CDC20, MAD2L1, CITED1,
NT5DC2, PITPNM1, PTN, CCDC136, PREX1, PXDN, AMDHD2, CKAP2, THBS2, SFRP2, TRAF4, FKBP9, COL4A1, UPP1, NAALADL1, ELOVL1, RPL3, PMF1, TMEM191C, HDAC1, SPDL1, B4GALT2, MYH10, PCGF2, WIZ,
KIF26A, SUPT16H, DBF4, CTHRC1, SEPTIN6, SMC2, NCAPG2, SERF1B, MACROH2A2, SAPCD2, TMEM71, MED10, AURKB, CASP3, RNASEH2B, NONO, MEST, EWSR1, USP6NL, IQGAP3, LTBR, HIC1, NAV1, ZDHHC15, CENPI,
TOP2A, ZNF618, P3H3, LAMA4, BARD1, RALGDS, RFC4, FBN2, PLSCR3, ZNF512B, NUF2, CBX3, PTPRF, NCAM1, LMNB1, NASP, MMP14, PLK4, ABHD4, COL14A1, MTBP, THBS3, IQGAP1, RADX, CDK1,
GLIS2, KIF4A, ADGRA2, MXD3, COL16A1, CASP7, XYLT2, KDM1A, LAMB1, TSPAN18, NRK, ADAMTS19, CLMP, CHD8, PLAC8, STX6, RBBP4, CMTM3, BUB1, DPYSL3, CDH5, ESCO2, C4orf46, TTYH3, SARDH,
NCAPD2, IGF2R, PHLDB2, TIPE1, ZNF821, MICAL1, FIBP, PARPBP, UBE2Z, BMP1, FNDC1, PRRG3, CIB1, CDCA3, ARHGEF40, TOPBP1, ALK, MDK, ANAPC5, CEP72

Decreased expression (364):
TNNI3K, DGAT2, ECPAS, OXCT1, PHKB, EIF4B, TRIP10, ST3GAL6, FAM234A, PRSS55, ATPAF1, ST3GAL3, ADAP2, WWP1, NNT, NDRG2, TMOD1, PTGR2, TECRL, ESF1, DPF2, AGPAT5, HERPUD1, OGN, COX14,
FAM131A, LRG1, RAB12, PPIP5K2, PPP1CB, ZNF106, SUCLG2, KPNA3, SDHA, SGCB, KLF9, IL15, CP, FSD1L, YIPF4, KCNV2, TMEM38A, NBEAL1, MMRN1, CHMP2B, HIBCH, FKBP3, E2F6, GCDH, RCAN2,
AQP1, CYB5D2, UQCRQ, SPOP, NDUFAF4, LRRC51, EGLN1, PKIA, ABCC1, MAP7, LRRC15, RNF10, ATP5F1B, SELENOT, PCMT1, WIPF3, L2HGDH, TCAIM, PLEKHM2, LONP1, EFCAB14, HSPB8, TMEM143, BCKDHA, CGRRF1,
TCP11L2, CMYA5, ALDH4A1, NACC2, COX5B, DES, GNPAT, ALDH6A1, NRDC, FITM2, TMEM50B, NFS1, P2RY1, C1D, PDK2, SUSD6, CASTOR1, LARP1B, FAM174A, SUN2, CREG1, TSC22D3, UBE2G1, FAS, NUDT14,
OBSCN, MFN2, TCIM, MRPL39, CISD2, ISCA1, CYCS, FBXO31, DCAF11, MCUR1, HJV, PHYHD1, ANKRD9, SGCA, GFM2, PMPCA, NOCT, PLSCR5, ACKR3, MCCC1, CSDC2, SPRYD7, RILPL1, EIF5B, MTFP1,
RALGAPA1, LDHD, ASB14, ADGRG1, ADHFE1, UBE3A, FECH, CLCC1, DRC8, SDHAF2, LMAN1, GSTK1, ART1, AK3, UCN, EXTL1, DENND4B, TCAP, ANKH, RGCC, PTPRB, IMMT, EDAR, MRPL4, PCMTD1,
ECHS1, MPC1, MCCC2, LYNX1, UQCRC1, OSGEPL1, PYGB, OGDH, ATG9A, MAGIX, RXRG, PYURF, SLC25A12, MYOZ2, MMUT, ACTR3B, PRELP, PTTG1, FYCO1, PRDX3, RAB18, FNDC5, PDHX, MSL3, SAR1B,
MIA2, SOD2, VDAC1, KLHDC1, ZBTB44, KLHL33, NDUFS1, CDADC1, PDHA1, DRAM2, SLC2A4, RBM38, ANO1, BCAP29, COQ9, ACYP2, ADGRL4, UQCRC2, PHKG1, TMEM65, GINM1, ABHD18, FOXRED1, CHPT1, DNAAF3,
DLST, PYGM, CAVIN4, VEZF1, ATP5F1A, PSAP, BFAR, KIF1C, ATP5PF, CEBPD, CTXN3, MBNL1, RAB3A, GLO1, TTC32, SLC44A2, PDHB, ART3, EPM2A, DLD, MPC2, SLC25A11, GHITM, LIMCH1, PHYH,
NDUFA9, AKTIP, MTERF2, LYPLA1, PRDX5, OSBPL9, ANKRD40, XDH, TM9SF2, INTU, HRC, ACADSB, MDH1, CRYBB1, CXCL14, PPM1B, PRODH, EPHX1, ARL8B, CLPB, PNPLA3, PPTC7, EIF4E3, CR1L, ABHD5,
ETFA, APBA3, SIGLEC1, CRISPLD2, FH, UBE2B, MACROD1, GOT1, SGPP1, HDLBP, NFKBIA, HERPUD2, CISD1, SUCLA2, PGM1, GFM1, KCND2, ADK, UBR3, WDR37, SAMD12, LRRC2, RTN4IP1, GOT2, RFK,
PCCA, ZBTB47, ZBTB20, PHTF2, HK2, RNF123, PXMP2, HR, BAG3, SLCO5A1, TNS2, OPA1, GPT2, TMEM8B, BOLA3, CYP19A1, UBE2D1, HSPA8, OGDHL, IDH3B, FGFR1OP2, FRMPD3, ACSS1, IDH3A, TACO1,
MTLN, RAB28, CPED1, DLAT, GBE1, KCND3, GABRR2, DDO, MSRA, FUNDC2, CS, SCP2, DTNA, S100A1, TXLNB, NDUFS2, MAP3K20, FXR1, MMACHC, NDUFA10, ACADM, SPSB1, YAE1, EPB41, IVD,
AUH, NAMPT, HSPD1, DYNLL2, NR1D2, DNAJA3, TTC7A, SULT1A1, PDGFD, SNRK, NIPSNAP2, TRIM54, LNPEP, SLC41A1, UQCRFS1, HIBADH, SLC4A3, CACNA2D1, MB, OSGIN1, CARNMT1, MYH6, COQ2, ACAD11, AGTPBP1,
PSME4, APOO, FLAD1, PPP1R3A, KIFBP, PDE4C, GID4, PHOSPHO1, STRADB, TFB2M, PFKM, TMEM33, TRDN, SMCO1
